# RIOK2 (DataSet_04_070)

Organism: Homo sapiens
Source: KnockTF
Method: differential expression after knockdown or knockout of a transcription factor or cofactor; direction is not given

Most changed genes, in the source's order (500):
SELL, NPY6RP, ANO2, MUC12, LOC100133920, CD82, ITGAM, AGBL4, GLI1, IRGM, MYO7B, RBM11, ZFHX4, GPR158, HTR3B, PCDHGB7, STOX2, ATL3, CC2D2B, KCTD19, CD79B, SUSD4, GARIN2, WEE2, ZNF630,
PDGFRA, ECT2L, RIBC2, SVOPL, SPACDR, HTATIP2, DRD2, OTOA, TAS1R2, PRB3, UPK3B, PLCB2, PSORS1C1, SIGLEC14, GSTM5, CAPN9, POLN, PACRG, PTGS1, MYH11, SLC5A2, IL27, SPATA22, EFCAB5, ACE,
HTRA1, RNASE10, LOC653712, IPCEF1, ANKRD44, GP6, SACK1E, APC2, PROM2, MATN1, NAALADL2, HAPLN2, CD101, PRICKLE2, IL23A, KLHL10, NAT2, ATRNL1, WIPF1, CNTN4, PTPRO, DNAI3, CCL27, GOLGA6B, ANXA8,
SLC25A48, OR10Q1, TEX14, SCUBE2, VPREB3, TNFRSF1B, RAB27B, EPHA4, RSAD2, KCNN3, TDO2, GHRL, FAM151A, BTNL9, GSDMA, PDILT, MUC7, ADCY5, HES7, PXT1, DGCR6, EVI2B, GRIP2, COL10A1, PHACTR1,
ADAM23, GDAP1L1, MOBP, CHRNA3, HLA-DPA1, TCN1, LAMB3, SAA2, MSI1, MYOM2, COL11A1, SEMA5B, HAO1, NECAB2, CRTAM, SLCO1B3, C1orf21, MIR9-1HG, KLK14, EPSTI1, C20orf144, RASGRP3, PID1, MARVELD1, GPR61,
FBLN2, TC2N, GGT6, KCNAB1, CYP7B1, DES, LHFPL5, OR2A12, ACTN3, PCDHGB6, SRPK3, FEZ1, KLK2, GPR161, RUFY4, IMMP1L, MTMR8, DDX25, PEX11G, TSPAN11, RASGEF1C, LYZL2, ZC3H11D, LDB2, EXD1,
S1PR5, NAP1L2, CPSF4L, HOXC6, KCNE4, CST5, STX19, C5orf47, ADAMTS17, SPOCD1, MAMLD1, NOX4, CDH9, PLCD4, DNAH7, MYCT1, ZSCAN18, TGM3, HOXD10, TMCC2, UGT2B28, GPR17, ME3, FRMD1, TTLL10,
PGAM2, EML5, FRMD7, LEP, GRIN1, PNPLA1, RFX6, SLC24A3, ZNF676, CHIC1, HLA-DOA, ARHGEF33, POU5F2, FLJ16779, SPINK4, BANK1, BMPER, ETV7, BLNK, IQSEC2, ULBP3, MDFIC, FBN2, TRIM55, BEX5,
SSPOP, LTK, PPP1R1B, ARHGEF10, TCEAL7, IL33R, CACNA1D, PRSS22, IGSF9B, DLX5, CSF3, FOXN4, ASB16, CAMKV, NIBAN3, HCLS1, JAG2, PCDHGC5, OBSCN, WFDC3, CER1, MEF2C, CD274, STRA8, ANKK1,
CYP4F22, RAET1K, PDX1, DNMT3L, USP44, KCNJ11, MFSD2B, GPR179, H2BC17, SAMD12, CCDC60, DUOXA2, PKIA, FREY1, TAGLN3, CFH, CCL26, USH1C, TBXA2R, SELE, LAMC2, PDZD4, IL12RB2, GNAO1, KCNK6,
PLCB4, MEFV, OCA2, PTPRZ1, AGXT2, DNAH6, PRG4, SOHLH2, PLPPR3, KCNA6, GJA9, CYP2C9, HORMAD1, CRB2, NRGN, MEGF11, GRHL3, PLA2G2F, PITX2, CCDC110, CXCL10, HTRA3, ADRA1D, ZNF467, NKX2-5,
ANKRD34B, MAP3K5, C2CD4A, SLCO6A1, KIF4B, LOC153910, SULT1C5P, PNMA2, TMEM158, TEC, IRF4, FHL1, ABCA9, FIBCD1, ADAM18, BACH2, STAC, ADH1A, GPR162, ARHGDIG, PIGY, MSMB, ATP2A3, CDH3, H1-6,
DKK4, CCDC87, LECT2, STARD8, TRIM54, TSSK4, ZNF890P, FER1L5, SSTR3, FNDC5, C1orf54, BLK, HDX, CATSPER1, ALG1L1P, BEX4, SLCO1B1, WFIKKN2, PRDM1, SEMA3C, CLUL1, MLNR, EXPH5, ZNF541, DNAI7,
HCRTR1, TMOD2, REN, BOC, NKD2, CCNB3, ZP1, SLC16A14, HIC1, MYOZ1, CCBE1, ZACN, FAM95B1, MTRNR2L8, ANKRD20A1, ESPNL, PPIL6, FA2H, FGFBP2, PRAM1, ALOXE3, CNTD1, ITGB8, ACVR1C, ADAM20,
CYP4B1, IGSF3, ADAMTSL3, FGF19, TDRD12, CNIH2, MB, C9orf57, PRR5-ARHGAP8, PFKFB3, DENND2D, EFCAB10, ISM1, SAMD13, PDE6C, PTGDS, MGAT3, GATA5, DZIP1L, KLHL38, DISP3, SLC35E4, CLDN16, ABI3BP, SLCO2A1,
CCDC157, CARD11, MAPK11, FHAD1, CLEC4F, FRMPD2, EPN3, TUBA8, SPANXB1, MATN2, COL21A1, CDH23, SLC5A11, MT1A, ACR, SOX8, SCN4A, SOX30, SLC6A16, TACR2, MOXD1, KCNN2, LRP2, TLL2, PAPLN,
FGF9, ATP4A, CXCL12, RAB34, CDH6, LRRC31, ARTN, TEK, TOX2, CD70, SH3BP5, PTPRE, CMPK2, HTR2B, EDAR, CCN3, CD27, ITGB7, C1orf94, GADL1, DOCK11, P4HA3, THRSP, GPR180, DNAI4,
ZFYVE28, LRRC56, KCNJ3, IFI16, HEYL, LINC01600, CHP2, TTC16, UGT3A2, FSTL5, IL13, RASSF6, PDGFD, PTGER4, FAM90A1, SCG2, RARG, CMKLR1, THBD, NLRP11, SSC5D, CXCR2, CTAGE10P, CSMD1, SATL1,
WT1, NAP1L3, CYP4X1, FSCN2, C11orf96, OR7D2, COL25A1, DCHS2, PAX9, KPRP, LCN8, MAFB, GRXCR2, C19orf38, CPEB1, FER1L6, GCGR, OR2A14, DCDC2B, KRTAP5-8, PSG2, PCDHAC1, PCDHA11, RTL1, OR13A1,
CEACAM20, EGR1, UPP2, FANCB, COL17A1, CASC2, GULP1, TIGD3, POPDC2, PKHD1L1, PCDHA7, ADAM2, SEPTIN5, MT1G, DSC3, DDX60, MRGPRX3, HBG2, RBP2, ATP1A2, TUSC3, OBP2A, TUBB8, TEKT5, JAKMIP2
